Organism: Homo sapiens
Source: Enrichr library LINCS L1000 Chem Pert
Set type: genes differentially expressed after treatment with a drug or compound
Resource: https://clue.io/

Up-regulated or higher (58):
ADAMTS5, ALDH3A1, ALDH3A2, AREG, ASNS, CA1, CA12, CARS1, CAVIN1, CCL5, CD14, CRIP1, ECI2, EEF1A2, EMP1, ETHE1, FBN2, FEZ1, FHL1, GATA3, GJA1, GOLPH3L, HLA-DPA1, HLA-DPB1, HLA-DRA,
IGFBP6, IGHD, JAM3, KLF4, KRT14, KRT6A, KRT6B, MXRA7, NFKBIB, NOTCH1, NQO1, OLFML2A, P4HTM, PDLIM1, PFN2, PRUNE2, RABAC1, SCPEP1, SDC1, SERPINB2, SESN1, SIDT2, SLC6A8, SLC7A11, TFF1,
TIPARP, TLE4, TOB1, TP53I3, TSC22D3, TXNIP, UGDH, VWA8

Down-regulated or lower (52):
ATAD2, BRCA1, C7, CDH1, CDH11, CDH3, CFH, CFI, CHL1, COL1A1, COL1A2, CP, CXCL14, CYP1B1, DHCR24, DNM1L, ENPP2, FBXO21, FKBP14, GGCT, HP, HSP90B1, IL17RB, IL1R1, KCTD12,
KIF14, LAPTM4B, LYPD1, MMP12, NPTX1, NR2F2, PDLIM3, PHLDA1, PTGDS, QPRT, RARRES1, RARRES2, SCUBE2, SERINC5, SLC24A3, SNAP25, ST6GALNAC5, STAT1, TACSTD2, TFRC, THBS1, TIAM1, TMEM176B, TRIB2, TSPYL5,
VTCN1, WFDC2

Gene list: LJP005 A549 24H-HG-5-113-01-3.33
